# GSE179531 1 V 0 METFORMIN MOUSE

Organism: Mus musculus
Source: Enrichr library RummaGEO DrugPerturbations 2025
Set type: genes differentially expressed after treatment with a drug or compound
Resource: https://rummageo.com/

Up-regulated or higher (1586):
Aacs, Aars2, Aarsd1, Aasdh, Aatk, Abca1, Abcb6, Abcb8, Abcc1, Abcc4, Abcc5, Abcd2, Abcd4, Abcf3, Abcg1, Abhd11, Abhd15, Abhd5, Abhd6, Abi3bp, Ablim2, Abraxas1, Abtb1, Acaa1a, Acaa2,
Acaca, Acacb, Acad10, Acad11, Acad8, Acad9, Acadl, Acadm, Acads, Acadsb, Acadvl, Acat1, Aco1, Aco2, Acox1, Acox2, Acox3, Acp5, Acp6, Acsf2, Acsf3, Acsl1, Acsl3, Acsm3, Acsm5,
Acss2, Acss3, Actr6, Acvr1b, Adam12, Adamts12, Adamts15, Adamts9, Adarb1, Adcy10, Adcyap1r1, Adgrf5, Adgrg1, ADH1C, Adh5, Adhfe1, Adig, Adipoq, Adipor2, Adrb2, Adrb3, Adss1, Adtrp, Afg3l2, Agpat2,
Agpat5, Agt, Agtpbp1, Ahcy, Ahcyl1, Ahcyl2, Aifm1, Aifm2, Ak2, Ak3, Akap1, Akap7, Akap8l, Akr1b1, Akr7a5, Akt2, Alad, Alas1, Aldh1l1, Aldh2, Aldh4a1, Aldh5a1, Aldh6a1, Aldh9a1, Aldoa,
Alpl, Alx4, Angptl1, Angptl4, Angptl7, Ankef1, Ankrd63, Ankrd9, Aoc2, Aoc3, Aox1, Ap1g2, Ap3s1, Ap4m1, Apmap, Apoc1, Apoc3, Apoc4, Apoe, Apol6, Apoo, Apool, Aqp11, Aqp2, Aqp7,
Por, Arfip2, Arhgap40, Arid3a, Arl4a, Arrb1, Arrb2, Asah2, Asf1b, Asgr2, Asns, Aspa, Aspg, Asrgl1, Atg101, Atg13, Atg4d, Atl2, Atosa, Atp1a4, Atp2b4, Atp5f1a, Atp5f1b, Atp5f1c, Atp5f1d, Atp5mc1,
Atp5mc3, Atp5me, Atp5mf, Atp5mg, Atp5mj, Atp5mk, Atp5pb, Atp5pd, Atp5pf, Atp5po, Atp6v0e, Atpaf2, Auh, Aurkaip1, Avpi1, Bag1, Bag2, Bag4, Baiap2, Baz1a, Baz2a, Bbln, Bbof1, Bcap31, Bcar3,
Bcat2, Bckdha, Bckdhb, Bckdk, Bcl2l13, Bcl6, Bcs1l, Blvra, Blvrb, Bnip3, Bok, Bola3, Bphl, Bpnt1, Brca1, Bri3bp, Bscl2, Btbd8, Btg1, Btg2, Bzw2, C1qbp, C1qtnf12, Ca2, Ca5b,
Cables1, Capn3, Card10, Card14, Carhsp1, Ca3, Cav1, Cav2, Cavin2, Cbl, Cbr1, Cbr3, Cbr4, Cbx4, Ccdc159, Ccdc18, Ccdc47, Ccdc69, Ccdc71l, Ccne1, Ccni, Ccnl2, Cct2, Cd151, Cd1d1,
Cd302, Cd320, Cdc34, Cdc42se1, Cdc45, Cdca7l, Cdhr3, Cdk18, Cdk5rap3, Cdkn1a, Cdkn2c, Cdo1, Cebpa, Cebpb, Cebpd, Cebpg, Cela1, Cep72, Cep85l, Cers4, Cfd, Chchd1, Chchd2, Chchd3, Chchd4,
Chchd6, Chid1, Chn1, Chp1, Chpt1, Chst1, Chst15, Chuk, Cib2, Cib4, Cidec, Cimap1c, Cisd1, Cisd3, Clasrp, Clcn2, Cldn15, Clic4, Clmn, Clpb, Clpx, Clstn3, Cluh, Clybl, Cmbl,
Cmip, Cnnm2, Cntnap1, Coasy, Cobll1, Col11a2, Col15a1, Col18a1, Col20a1, Col7a1, Copg2, Cops6, Coq10b, Coq3, Coq5, Coq6, Coq7, Coq8a, Coq8b, Coq9, Coro2a, Cox14, Cox15, Cox16, Cox17,
Cox18, Cox19, Cox4i1, Cox5a, Cox5b, Cox6a1, Cox6b1, Cox6c, Cox7a1, Cox7a2, Cox7a2l, Cox7b, Cox7c, Cox8a, Coxfa4, Cpeb4, Cpm, Cpped1, Cpsf4, Cpt2, Crat, Cry2, Cs, Csad, Scp2,
Ctdspl, Cth, Ctps2, Ctr9, Cul2, Cyb561, Cyb5a, Cyb5b, Cyc1, CYP2F1, Cyp39a1, Cyp51, Cyrib, Cyth1, D5Ertd579e, Dapk1, Dars2, Dbi, Dbt, Dcaf4, Dcaf6, Dcaf8, Dcph1, Dcst2, Dctn3,
Dcun1d3, Dcxr, Ddi2, Ddit4, Ddo, Ddt, Decr1, Dennd2d, Denr, Depdc5, Derl1, Des, Desi1, Dgat1, Dgat2, Dgkd, Dhcr7, Dhodh, Dhrs11, Dhrs3, Dhrs7b, Dhrs9, Dhx32, Disp2, Dixdc1,
Dlat, Dlc1, Dap3, Dlst, Dmpk, Dmtn, Dnaja3, Dnajb9, Dnajc15, Dnajc28, Dnhd1, Dnmt3a, Dolk, Dolpp1, Dot1l, Gpt, Dpep1, Dpm1, Dram1, Dram2, Drap1, Dtx2, Dus1l, Dusp14, Dusp18,
Dusp22, Dusp4, Dvl1, Dysf, Ebf2, Ebpl, Ece1, Ech1, Echdc1, Echdc2, Echdc3, Echs1, Eci1, Eci2, Ecsit, Eef1e1, Eef2kmt, Egln3, Ehbp1l1, Ehd2, Lbp, Eif1ad, Eif2b1, Eif2d, Eif4b,
Eif4ebp1, Eif4ebp2, Elac2, Ell2, Elmod2, Elmod3, Elovl3, Emc6, Emc9, Eml5, Endog, Engase, Enpp2, Entpd5, Entpd6, Epas1, Epb41l1, Epb41l5, Ephx2, Ermp1, Ero1a, Errfi1, Esrra, Esyt1, Etfa,
Etfb, Etfdh, Etfrf1, Etv3, Evpl, Exd1, Exosc4, Extl3, Fabp4, Fabp5, Fah, Fam107a, Fam110c, Fam117a, Fam13a, Fam162a, Fam185a, Fam241a, Fam53b, Fars2, Fasn, Fastk, Fbxl5, Fbxo31, Fbxo45,
Fbxw8, Fcf1, Fcgrt, Fcsk, Fdft1, Fdps, Fdx1, Ffar2, Ffar4, Fga, Fgf1, Fgfr1, Fgfrl1, fh, Fhip1b, Fignl2, Fitm2, Fkbp5, Flad1, Fmc1, Fmo1, Fmo4, Focad, Foxo1, Foxo4,
Foxred1, Frey1, Fsd2, Fyco1, G0s2, G6pdx, Gab2, Gadd45g, Gale, Galnt15, Garin1a, Gatad1, Gatd3a, Gbgt1, Gcdh, Gchfr, Gcnt2, Gde1, Gdf5, Gfer, Gfm1, Gfm2, Ggct, Ghitm, Gid4,
Ginm1, Gk5, Glcci1, Glrx, Glrx3, Glrx5, Glud1, Glul, Cycs, Gmcl1, Gmds, Gnb5, Gnpat, Golga2, Gpam, Gpat3, Gpat4, Gpbp1l1, Gpcpd1, Gpd2, Gphn, Gpr157, Gpr15lg, Gpr17, Gprc5b,
Gpt2, Gramd1a, Gramd1b, Greb1, Grhl1, Grhpr, Grpel1, Grsf1, Gss, Gstk1, Gstz1, Gtpbp2, Gucd1, Gyg1, Gypc, Gys1, Gzf1, H1f0, H2aj, H6pd, Hacd2, Hacl1, Hadh, Hadha, Hadhb,
Hagh, Hcar1, Hcar2, Hcls1, Hddc3, Hdhd3, Heatr5b, Hemk1, Herc3, Hgd, Hibadh, Hibch, Hif3a, Higd1a, Hint3, Hip1, Hipk1, Hipk2, Hjurp, Hk2, Hlcs, Hltf, Hlx, Hmbs, Hmgb3,
Hmgcl, Hmgcs1, Hmgcs2, Hmgn5, Hmox2, Hoxa4, Hp, Hpdl, Hprt1, Hpx, Hr, Hrct1, Hsd11b1, Hsd17b10, Hsd17b4, Hsd17b8, Hsd3b7, Hsdl2, Hspa12a, Hspa5, Hspa9, Hspb1, Hspb8, Hspd1, Hspe1,
Hycc1, Hycc2, Iars2, Id1, Idh1, Idh2, Idh3a, Idh3b, Idh3g, Idi1, Ifngr1, Igbp1, Igfbp4, Igsf8, Il15ra, Il17rc, Il17re, Il1rn, Immp2l, Immt, Impdh1, Inafm2, Inca1, Insig1, Insl3,
Insl6, Insr, Ipo9, Ipp, Irak2, Irf4, Irs2, Isca1, Isca2, Iscu, Isg20, Itga6, Itga7, Itgae, Itih4, Itpk1, Itpka, Ivd, Jagn1, Jak3, Kank1, Kbtbd11, Kcmf1, Kcnh4, Kcnk3,
Kctd13, Kctd14, Kctd19, Kctd6, Kdm7a, Khk, Kif21a, Klb, Klc4, Klf13, Klf15, Klf9, Klhl2, Kmt5a, Kmt5c, Krt18, Krt36, Kyat1, Kyat3, L2hgdh, Lactb, Lamb3, Lap3, Larp1b, Lars2,
Lcn2, Lctl, Ldha, Ldhb, Dld, Ldlrap1, Lef1, Lep, Letm1, Letmd1, Lfng, Lgals12, Lgals3, Lias, Limk1, Limk2, Lims2, Lin52, Lin9, Lipe, Lipt1, Lman2l, Lmo4, Lnpep, Lonp1,
Lonp2, Lpcat3, Lpgat1, Lpin1, Lpl, Lrch4, Lrg1, Lrig1, Lrrc39, Lrrc55, Lrrc8d, Lrtm1, Lsm11, Lss, Ltc4s, Lypd6b, Lyplal1, Lyst, Lzts1, Lzts2, Macrod1, Malsu1, Map3k5, Map3k6, Gck,
Map4k4, Map7d2, Mapk6, Mapkapk5, Mapkbp1, Marchf2, Marchf5, Marchf6, Mars2, Marveld1, Masp2, Mat2a, Mavs, Mb, Mc2r, Mc5r, Mcam, Mcat, Mccc1, Mccc2, Mcee, Mcemp1, Mcph1, Mcrip2, Mdh1,
Mdh2, Mecr, Mef2b, Megf9, Mettl15, Mettl26, Mfn2, Mfng, Mfsd12, Mgll, Mgst2, Mgst3, Mical3, Micall1, Micos10, Micos13, Mief2, Miga2, Mims1, Mip, Mipep, Mipol1, Mkln1, Mknk2, Mlf2,
Mlxipl, Mlycd, Mmaa, Mmab, Mmadhc, Mmd, Mmgt1, Mmut, Mocs1, Mocs2, Mpc1, Mpc2, Mpdu1, Mpi, Mpst, Mrap, Mreg, Mrgprd, Mrnip, Mrpl1, Mrpl10, Mrpl12, Mrpl14, Mrpl15, Mrpl16,
Mrpl17, Mrpl18, Mrpl19, Mrpl2, Mrpl20, Mrpl28, Mrpl30, Mrpl32, Mrpl34, Mrpl35, Mrpl37, Mrpl38, Mrpl39, Mrpl4, Mrpl41, Mrpl42, Mrpl44, Mrpl45, Mrpl46, Mrpl51, Mrpl53, Mrpl57, Mrpl9, Mrps10, Mrps18a,
Mrps18c, Mrps2, Mrps21, Mrps22, Mrps23, Mrps24, Mrps26, Mrps27, Mrps30, Mrps31, Mrps35, Mrps5, Mrps7, Mrps9, Msra, Mst1r, Mta3, Mtarc2, Mtch2, Mtfr1l, Mtg1, Mthfd2, Mtm1, Mtmr1, Mtmr14,
Mtnr1b, Mto1, Mtor, Mtres1, Mtss2, Mtus1, Mtx2, Muc2, Mul1, Mvd, Mxd1, Mxi1, Mycbp, Myh10, Myo19, Myo1b, Myorg, N4bp2l1, Naa25, Naa38, Naaa, Nabp1, Nadk, Nadk2, Nadsyn1,
Nampt, Napepld, Nars2, Nat8l, Ncoa1, Ncoa4, Ndrg2, Ndrg3, Ndufa1, Ndufa10, Ndufa12, Ndufa13, Ndufa2, Ndufa3, Ndufa5, Ndufa6, Ndufa7, Ndufa8, Ndufa9, Ndufab1, Ndufaf1, Ndufaf6, Ndufaf7, Ndufb1, Ndufb10,
Ndufb11, Ndufb2, Ndufb3, Ndufb4, Ndufb5, Ndufb6, Ndufb7, Ndufb8, Ndufb9, Ndufc1, Ndufc2, Ndufs1, Ndufs2, Ndufs3, Ndufs4, Ndufs5, Ndufs6, Ndufs7, Ndufs8, Ndufv1, Ndufv2, Ndufv3, Nectin2, Neil1, Net1,
Nfkbia, Nfkbiz, Nfs1, Nfu1, Nhp2, Niban2, Nipsnap2, Nit1, Nit2, Nnmt, Noct, Myc, Nol6, Nos3, Npas2, Npc1l1, Npnt, Npr1, Nr1d1, Nr1h3, Nrbf2, Nrcam, Nrip1, Nrn1, Nsdhl,
Nt5dc2, Nudt12, Nudt13, Nudt14, Nudt18, Nudt5, Nudt8, Nudt9, Nupr1, Nxpe2, Ogdh, Ogfod2, Ola1, Oma1, Opa1, Oplah, Orc5, Orm1, Ormdl2, Ormdl3, Osbpl11, Osbpl3, Osbpl9, Osgepl1, Osgin1,
Osgin2, Otof, Oxct1, Oxld1, Oxnad1, Pacsin3, Paip2b, Pald1, Pals2, Pank2, Pank3, Paox, Paqr4, Parl, Parm1, Parp16, pc, Pcca, Pccb, Pck1, Pck2, Pcsk4, Pcyox1, Pcyt2, Pde3b,
Pdha1, Pdhb, Pdhx, Pdia4, Pdia6, Pdk1, Pdk2, Pdk4, Pdlim4, Pdp2, Pdpr, Pdxp, Pdzd2, Pdzk1, Peli2, Pemt, Per1, Per2, Per3, Pet100, Pex10, Pex11a, Pex11g, Pex13, Pex14,
Pex16, Pex19, Pex3, Pex6, Pfkfb1, Pfkfb3, Pfkl, Pfkm, Pfkp, Pgam1, Pgam5, Pgap4, Pgd, Pgk1, Pgm1, Pgrmc2, Phb1, Phb2, Phka2, Phldb1, Phospho1, Phtf2, Phyh, Pi4k2a, Pigq,
Pik3r1, Pim1, Pim3, Pitpnm1, Pitpnm2, Pkd2l1, Pkdcc, Pkig, Pkmyt1, Pkp2, Pla2g12a, Pla2g4b, Pla2g6, Plaat3, Plcb1, Plcb2, Plekhf2, Plekhg6, Plekhm1, Plin1, Plin2, Plin4, Plpp6, Plxnd1, Pmm1,
Pmpca, Pmpcb, Pmvk, Pnkd, Pnpla2, Pnpla3, Pnpla8, Pnpo, Pnpt1, Polb, Poldip2, Pole4, Poln, Polr1d, Polr2l, Polr3gl, Pomt1, Pon2, Pop5, Ppa1, Ppard, Pparg, Ppargc1b, Ppef2, Ppif,
Ppip5k1, Ppm1b, Ppm1k, Ppm1m, Ppp1r15b, Ppp1r16a, Ppp1r1a, Ppp1r1b, Ppp1r3c, Ppp2r1b, Ppp2r5a, Ppp2r5d, Ppt2, Pradc1, Prdm9, Prdx3, Prdx5, Preb, Prelid3b, Primpol, Prkaca, Prkag2, Prkar2b, Prlr, Prnp,
Prodh, Prpf40b, Prps1, Prr15l, Prxl2a, Prxl2b, Psat1, Psen2, Psma1, Psma6, Psmb3, Psmb5, Psmb7, Psmd8, Psme2, Psme3, Psph, Ptcd2, Ptcd3, Ptch2, Ptges, Ptges2, Ptgis, Ptgr2, Ptgr3,
Ptk2b, Ptpa, Ptpn4, Pus1, Pxmp2, Pxmp4, Tns1, Pycr2, Pygb, Pyroxd2, Qdpr, Qsox1, R3hdm4, Rab1b, Rab3a, Rab3d, Rab3gap1, Rab3gap2, Rab40b, Rab5if, Rabl6, Rad21, Rad51d, Ralgapa2, Rap1gap2,
Raph1, Rarres2, Rars2, Rasd1, Rasl12, Rassf6, Rb1, Rbm47, Rbms2, Rbpms2, Rccd1, Rcl1, Rdh12, Reep6, Relt, Retn, Retsat, Rexo5, Rgcc, Rgr, Rgs2, Rhbdf2, Rhbdl1, Rheb, Rhob,
Rhof, Rhot2, Rilpl2, Rmdn3, Rnd2, Rnf11, Rnf125, Rnf141, Zfp36, Rnf144b, Rnf24, Rnf5, Rnf6, Rogdi, Romo1, Rora, Rorc, Rpe, Rpia, Rpl11, Rpl3, Rpl36, Rpl9, Rplp2, Rpp14, Rprml,
Rps27a, Rps6ka1, Rpusd3, Rras, Rras2, Rreb1, Rrn3, Rsbn1l, Rtn4ip1, Rtn4rl2, Rufy4, Rxra, Rxrb, S100a1, S100a13, S100g, Sack1a, Samm50, Sbsn, Scarb1, Cd36, Sccpdh, Scrn3, Sdha, Sdhaf3, Sdhb,
Sdhc, Sdhd, Sec31b, Selenoi, Selenoo, Sema3g, Sema4a, Sema4g, Sephs2, Septin6, SERHL2, Sfxn1, Sgtb, Sh2b2, Sh3glb2, Sh3tc1, Shld2, Shpk, Sidt2, Siglec1, Sigmar1, Sik2, Sik3, Sirt3, Sirt4,
Skic2, Slc13a4, Slc16a1, Slc16a10, Slc17a9, Slc18b1, Rfc1, Slc19a1, Slc1a3, Slc1a5, Slc22a23, Slc25a1, Slc25a10, Slc25a11, Slc25a15, Slc25a16, Gda, Slc25a17, Slc25a19, Slc25a22, Slc25a25, Slc25a28, Slc25a3, Slc25a33, Slc25a34, Slc25a39, Slc25a5,
Slc25a51, Slc29a3, Slc2a4, Slc2a8, Slc30a9, Slc31a1, Slc35e4, Slc36a2, Slc37a2, Slc39a14, Slc39a4, Slc43a1, Slc43a2, Slc43a3, Slc45a3, Slc46a3, Slc4a7, Slc5a6, Slc66a3, Slc67a2, Slc8a3, Slc9a5, Sltm, Smim26, Smim36,
Smim38, Smim5, Smpd1, Smurf1, Smurf2, Smyd1, Snap25, Snrk, Snta1, Snx10, Sod1, Sod2, Sorbs1, Sort1, Sowahc, Sox5, Sparcl1, Sphk2, Spidr, Spry4, Spsb1, Sptbn5, Srl, Srp72, St3gal3,
Stard7, Stat1, Stat3, Stat5a, Stim1, Stk4, Stom, Stoml2, Strip2, Stx1b, Stxbp2, Sucla2, Suclg1, Suclg2, Suds3, Sult1a1, Sun2, Suox, Supt3, Syap1, Syde2, Syn2, Syne2, Tab3, Tacc1,
Taco1, Taldo1, Tank, Tapt1, Tars2, Tbc1d13, Tbc1d16, Tbc1d2, Tbc1d4, Tbl3, Tbrg4, Tbx6, Tcaim, Me1, Tead4, Tecpr1, Tecr, Tef, Tektip1, Tent4b, Tex2, Tfeb, Tgfbrap1, Tgm2, Thnsl1,
Thrsp, Timcc, Timm10b, Timm13, Timm17a, Timm44, Timm50, Timm9, Timmdc1, Timp4, Tkt, Tlcd3b, Tmbim6, Tmcc3, Tmed5, Tmem109, Tmem11, Tmem120a, Tmem120b, Tmem131l, Tmem134, Tmem135, Tmem143, Tmem170b, Tmem177,
Tmem179, Tmem182, Tmem205, Tmem216, Tmem245, Tmem33, Tmem53, Tmem60, Tmem70, Tmem82, Tmem97, Tmt1b, Tnfaip3, Tnfaip8, Tnfrsf1a, Tob1, Tob2, Tom1l2, Tomm40, Tomm7, Tpi1, Trabd, Trabd2b, Traf4, Trak1,
Trappc5, Trappc6a, Trarg1, Trem2, Trib1, Trim14, Trim24, Trim29, Trim67, Trit1, Trmt2b, Trp53inp1, Trp53inp2, Trpc1, Trpt1, Trrap, Tsc22d3, Tsfm, Tshr, Tsku, Tspan12, Tspan14, Tspo, Tst, Ttc13,
Ttc39c, Ttyh2, Tufm, Txlng, Txn1, Txn2, Txnip, Tysnd1, Uap1, Ubap1, Ube2a, Ube2g2, Ube2k, Ubqln1, Ubr5, Uck1, Ucp2, Umad1, Ung, Uqcc1, Uqcr10, Uqcr11, Uqcrb, Uqcrc1, Uqcrc2,
Uqcrfs1, Uqcrh, Uqcrq, Urgcp, Usf3, Usp2, Usp20, Usp35, Vars2, Vdac1, Vegfa, Vgll4, Vkorc1l1, Vps13a, Vps13c, Vps25, Vps28, Vps36, Vps37a, Vsir, Vwa8, Wfdc12, Whamm, Wnk4, Xbp1,
Xpnpep3, Xpr1, Xrcc3, Xrcc6, Ybx2, Ybx3, Ypel3, Ypel5, Ywhab, Ywhag, Ywhaq, Zan, Zbtb16, Zbtb18, Zbtb20, Zbtb7b, Zcwpw1, Zfand6, Zfp185, Zfp219, Zfp385a, Zfp503, Zfp768, Zfyve21, Zhx1,
Zhx3, ZNF791, Znfx1, Znrf2, Zswim4, Zyg11a

Down-regulated or lower (1464):
Aars1, Abat, Abca5, Abca9, Abcb1b, Abhd2, Ablim1, Abr, Abtb2, Ackr3, Acta2, Actb, Actg1, Actg2, Actn1, Acvr1, Acvr2a, Adam10, Adamts16, Adamts2, Adamts4, Adamts1, Adamts6, Adamts7, Adamtsl3,
Adamtsl5, Adar, Adcy1, Adcy7, Adgra2, Adgrg6, Adgrl1, Adgrl2, Adh7, Adm2, Adra2a, Aebp1, Aff3, Agap1, Agrn, Agtr2, Ahnak, Ahnak2, Ahr, Aida, Aif1l, Ajuba, Ak5, Akap12, Akap6,
Akna, Akt1, Aldh1l2, Alyref, Amdhd2, Amigo2, Ammecr1, Amot, Ang, Angpt2, Angpt4, Ank2, Ankfy1, Ankrd1, Ankrd10, Ankrd12, Ankrd50, Anpep, Antxr1, Antxr2, Anxa1, Anxa2, Anxa3, Anxa5, Ap1s2,
Ap3d1, Apba1, Apbb1ip, Apbb2, Hap1, APOBEC3H, Apobr, Apod, App, Aqp5, Arap1, Arhgap20, Arhgap21, Arhgap22, Arhgap28, Arhgap31, Arhgap44, Arhgap6, Arhgdia, Arhgdib, Arhgef10, Arhgef10l, Arhgef19, Arhgef2, Arhgef40,
Arl4c, Arl8a, Armc9, Armcx1, Armcx2, Armcx3, Armcx6, Arnt2, Arpin, Arsb, Arsj, Arvcf, Asah1, Asap1, Asic1, Bnc1, Asphd2, Aspn, Atf5, Atoh8, Atp10a, Atp11a, Atp1b1, Atp2b1, Atp6ap1,
Atp6ap2, Atp6v0a4, Atp6v0c, Atp8b2, Axl, B2m, B3glct, B3gnt9, B4galt2, B4galt4, B4galt5, Basp1, Bbox1, Bcat1, Bdh2, Bdnf, Bend6, Bex3, Bgn, Bhlhe41, Bicc1, Bid, Bmp1, Bptf, Brd2,
Brd4, Brip1, Brsk1, Bst2, Btbd19, C1qtnf1, C1qtnf3, C1qtnf6, Ca6, Cacna1a, Cacna1c, Cacnb2, Cacnb3, Cald1, Calhm2, Calm1, Calu, Camk1d, Camk2n1, Camkk1, Camkk2, Cand2, Capg, Capn6, Capns2,
Carmil3, Cbarp, Cbfb, Cbx6, Ccbe1, Ccdc102a, Ccdc120, Ccdc136, Ccdc184, Ccdc85a, Ccdc87, Ccl2, Ccn1, Ccn2, Ccn3, Ccn4, Ccn5, Ccnd1, Ccnyl1, Cd109, Cd248, Cd24a, Cd276, Cd44, Cd47,
Cd63, Cd74, Cd9, Cdc14a, Cdc42ep1, Cdc42ep3, Cdh11, Cdh18, Cdh2, Cdh24, Cdh26, Cdk15, Cdk4, Cdon, Cemip, Cemip2, Cenpt, Cep162, Cep164, Cep170, Cep295nl, Cers1, Cfap20, Cfap69, Cfap74,
Cfl1, Chpf, Chst10, Chst14, Chst2, Cib3, Cilp, Ckap4, Ckb, Clca2, Clcn4, Clcn5, Clcn7, Clec3b, Clic1, Clip3, Cln3, Clstn1, Clu, Clvs1, Cmpk2, Cmtm3, Cnn2, Cnn3, Cnot6,
Cnrip1, Cntln, Col11a1, Col12a1, Col14a1, Col16a1, Col17a1, Col1a1, Col1a2, Col23a1, Col3a1, Col5a1, Col5a2, Col8a1, Colec12, Coprs, Cpa4, Cpa6, Cpe, Cpeb1, Cped1, Cplx2, Cpt1a, Cpz, Cracr2a,
Creb3l1, Creb5, Crebbp, Crim1, Crlf1, Crlf2, Crmp1, Crtap, Cryab, Csdc2, Csf1, Csgalnact1, Ctnna1, Ctnnb1, Ctnnd1, Ctns, Ctsa, Ctsd, Ctsk, Ctsl, Ctxn1, Ctxnd1, Cul7, Cx3cl1, Cxcl12,
Cxcl16, Cxxc5, Cyp7b1, D630045J12Rik, Dab2, Dach2, Dact1, Dact3, Dapp1, Dbn1, Dchs2, Dclk1, Dclk2, Dcn, Ddah2, Ddr2, Dennd2a, Dennd2b, Dgki, Dhx58, Dhx9, Diaph3, Dip2b, Dkk3, Dlg1,
Dlg5, Dlk1, Dnajc10, Dnajc13, Dnm1, Dnmt1, Dock1, Dock7, Dok4, Dpp7, Dpp9, Dpt, Dpy19l1, Dpy19l3, Dpysl2, Dpysl3, Dsel, Dstn, Dtna, Duox1, Dusp3, Dusp5, Dusp6, Dusp7, Dusp8,
Dvl2, Dync1h1, Dync1li2, Dynll1, Dzip1, Ebf4, Ecm1, Ecm2, Ecrg4, Ecscr, Ect2, Edar, Edil3, Eef1akmt3, Efcab5, Efemp2, Efhd2, Efna5, Efnb2, Efr3b, Ehbp1, Ehd3, Eid1, Eif5a2, Elf1,
Elf4, Elmo1, Elovl4, Elovl6, Emilin1, Eml1, Emp1, Emp2, Emp3, En1, Enc1, Eng, Enho, Eno2, Eno3, Entpd2, Entrep3, Epb41l3, Epb41l4a, Epdr1, Epha2, Epha4, Ephb2, Ephb3, Ephb4,
Ephb6, Eps8, Erbb2, Erbin, Erc2, Ercc1, Ereg, Erln, Erf, Ets1, Etv4, Ext1, Extl2, Eya1, Ezr, F13a1, Fam110b, Fam131b, Fam135b, Fam13b, Fam149a, Fam168b, Fam171b, Fam180a, Fam20a,
Fam20c, Fam217b, Fam237b, Fam3c, Fam43a, Fap, Farp1, Fat1, Fat4, Faxc, Fbln1, Fbln2, Fbln5, Fbln7, Fbn1, Fbxl2, Fgd1, Fgd3, Fgd4, Fgf14, Fgf7, Fgl2, Fhdc1, Fhl2, Fibin,
Filip1l, Fkbp10, Fkbp11, Fkbp14, Fkbp1b, Flcn, Fli1, Flna, Flnb, Flrt2, Flrt3, Flt1, Fmnl3, Fmod, Fn1, Fndc4, Fosl1, Foxd1, Foxm1, Frk, Frmd4a, Frmd6, Fscn1, Fsd1, Fstl1,
Fuca2, Fxyd5, Fyn, Fzd1, Fzd2, Fzd7, Fzd8, Gaa, Gabarap, Gal3st4, Galk2, Galnt10, Galnt2, Gap43, Garem2, Gas1, Gas2, Gas7, Gask1a, Gask1b, Gata2, Gata3, Gba1, Gcat, Gcnt4,
Gdap1l1, Rgs16, Gdf11, Gdnf, Gdpd2, Gfra1, Ggh, Ggt7, Ghrl, Gja1, Gjc2, Gla, Glb1l, Glce, Glg1, Gli1, Gli3, Glis2, Glmp, Gls, Glt8d2, Gmnn, Gnai2, Gnaz, Gnb4,
Gng11, Gng12, Gng8, Gnpda1, Gnptg, Gns, Golm1, Golm2, Gp1bb, Gpc1, Gpc4, Gpc6, Gper1, Gpihbp1, Gpnmb, Gpr137b, Gpr149, Gpr153, Gpr161, Gpr173, Gpr176, Gpr39, Gpr85, Gprc5a, Gpsm2,
Gpx7, Gpx8, Gramd2a, Grb14, Grem1, Grn, Gsdmd, Gulp1, Gusb, Gxylt1, Gxylt2, H13, H2ac25, H2ac4, H3c13, Hacd4, Hbegf, Hc, Hdgfl3, Hdx, Heatr5a, Hectd2, Herc6, Hes1, Hexa,
Hexb, Hey1, Hhipl1, Hic1, Hif1a, Hivep2, Hk1, Hmcn1, Hmga1, Hmga2, Hnrnph1, Hnrnpm, Homer3, Hs6st2, Hsf4, Hsp90ab1, Hspa12b, Hspa13, Hsph1, Htr2a, Htra1, Hvcn1, Icam5, Ice1, Id2,
Id4, Ids, Ier5l, Ifi30, Ifit2, Ifngr2, Ift74, Igf1, Igf2bp1, Igf2r, Igfbp3, Iglon5, Igsf10, Igsf3, Ikbip, Il11ra1, Il13ra1, Il17rd, Il1rap, Il1rl1, Il33, Il34, Il6st, Ilf3, Impact,
Inava, Inhba, Inhbb, Inka1, Insyn1, Iqgap1, Irag1, Irf9, Irx1, Isg15, Islr, Isyna1, Itga11, Itga3, Itgav, Itgb1, Itgb2, Itgb3, Itgb5, Itgb8, Itgbl1, Itpr3, Itpripl2, Jag1, Jam2,
Jam3, Jcad, Jdp2, Jrk, Kalrn, Kank2, Kansl1l, Kat6a, Kcna4, Kcnd1, Elk3, Kcnmb4, Kcnn4, Kctd10, Kdelr2, Kdelr3, Kera, KIAA1217, Kif21b, Kif23, Kif26b, KIF4A, Kif5c, Kirrel1, Klf4,
Klf8, Klhdc8a, Klhl23, Mafa, Kmt2a, Krt80, Lamc1, Lamp1, Lamp2, Lancl3, Laptm4a, Large1, Lats2, Lbh, Ldb1, Leprot, Lgals1, Lgals9, Lgi2, Lhfpl2, Lhx2, Lhx6, Lima1, Limch1, Lipa,
Lix1l, Lmcd1, Lmna, Lmnb1, Lonrf1, Lox, Loxl1, Loxl3, Loxl4, Lpar1, Lpcat1, Lpcat2, Lrch2, Lrig3, Lrp1, Lrp11, Lrp4, Lrp8, Lrrc10, Lrrc17, Lrrc32, Lrrc49, Lrrc75b, Lrrc8c, Lrrfip1,
Lrrk1, Lrrn3, Lrrn4cl, Lsp1, Lta4h, Ltbp1, Ltbp3, Ltbp4, Lum, Lurap1l, Lynx1, Lysmd2, Fez1, Macc1, Macf1, Macroh2a2, Mafb, Maged2, Magee1, Magi2, Mamdc2, Maml2, Man1a, Man1a2, Man1c1,
Man2a1, Man2b2, Maoa, Map1b, Map1s, Map2, Map4, Map6, Mapk7, Mapk8ip1, Mapre2, Marchf8, Marchf9, Marcks, Marcksl1, Masp1, Mast4, Matn4, Mbd2, Lpcat4, Mbtps1, Mcc, Mcm3, Mcm4, Mdfic,
Mdga1, Mecom, Medag, Megf10, Megf6, Meis1, Meis2, Mest, Metrnl, Mex3a, Mex3b, Mex3d, Mfap2, Mfap4, Mfap5, Mfge8, Mfhas1, Mfsd1, Mfsd11, Mgat3, Mgp, Micall2, Mid2, Mki67, Mlana,
Mllt1, Mmp14, Mmp16, Mmp2, MMP23B, Mmp9, Mn1, Mgat2, Morf4l2, Mpdz, Pfn2, Mpg, Mrc2, Mrps6, Msn, Msrb3, Mtap, Mtch1, Mtcl1, Mthfd1l, Mtmr11, Mx1, Mxra7, Mxra8, Myh9,
Myl9, Myo10, Myo1e, Myo5a, Myo7a, Myof, N4bp2, Naalad2, Nab2, Naf1, Naglu, Nap1l1, Nav2, Ncald, Ncam1, Nceh1, Nckap1, Ncoa5, Ncor2, Ncs1, Ndc80, Ndn, Ndrg4, Ndst1, Nectin3,
Nedd4, Neo1, Neurl1b, Nexn, Nfat5, Nfib, Nfix, Nfkb1, Nfkbie, Ngf, Nherf2, Nhs, Nhsl1, Nin, Nkain1, Nlgn2, Nlrc3, Nnt, Nol4, Nox4, Npas3, Nphp4, Nptxr, Npy1r, Nr2f1,
Nr2f2, Nras, Nrep, Nrg1, Nrk, Nrp2, Nsg1, Nsmce2, Ntn1, Nuak1, Nuak2, Nucb1, Nxph4, Nynrin, Ogdhl, Ogn, Olfm1, Olfm2, Olfml1, Olfml3, Omd, Orai2, Osbpl10, Osbpl5, Osr2,
Ostn, Otub1, Oxsr1, P2rx3, P3h1, P3h3, P4ha1, P4ha3, Pacs2, Padi2, Pagr1a, Palld, Pappa, Pappa2, Paqr8, Parp12, Parp14, Parp8, Parva, Patz1, Pawr, Pbxip1, Pcdh17, Pcdh18, Pcdh19,
Pcdh7, Pcdh9, Pcdhb14, Pcdhb15, Pcdhgb4, Pcdhgc3, Pcolce, Pcyt1b, Pde2a, Pdgfa, Pdgfb, Pdgfra, Pdgfrb, Pdgfrl, Pdia3, Pdia5, Pdlim2, Pdp1, Pdpn, Pdzd4, Pdzrn3, Pea15a, Peak1, Pfn1, Phactr1,
Pheta2, Phex, Phldb2, Phtf1, Pi15, Pi16, Pid1, Piezo2, Pik3cd, Pik3r2, Pik3r3, Pimreg, Pinx1, Pip4k2a, Pip5k1c, Pitpnc1, Pkd2l2, Pkia, Pknox2, Pkp4, Pla2g7, Plac8, Plagl1, Plat, Plau,
Plaur, Plbd2, Plcl1, Plcl2, Plcxd2, Pld3, Plec, Plekha6, Plekhg2, Plekho1, Plekho2, Plk2, Plod2, Plp2, Plpp1, Plpp2, Plpp3, Plscr2, Pltp, Plxna1, Plxna2, Plxna3, Plxnb1, Plxnb2, Plxnc1,
Pmepa1, Poglut3, Polm, Polr2a, Postn, Pou2f3, Ppef1, Ppfibp1, Ppib, Ppic, Ppl, Ppp4r1, Pprc1, Ppt1, Prdm11, Prdx4, Prex2, Prickle2, Prkca, Pkd2, Prkg1, Prkg2, Prkx, Prmt2, Procr,
Prokr1, Pros1, Prps2, Prrx1, Prrx2, Prss23, Cap1, Prtg, Ptchd1, Ptger4, Ptgfrn, Ptgs1, Ptma, Ptn, Ptprn, Ptrh1, Ptx3, Pura, Pwwp3b, Pxdc1, Pmp22, Pygo1, Rab31, Rab32, Rab36,
Rab39b, Rab3il1, Rab43, Rab7, Rad9a, Rai14, Raly, Rap1b, Rap2a, Rap2b, Rapgef2, Rarg, Rasa1, Rasa4, Rasgrp3, Rassf1, Rassf8, Rbbp7, Rbm15b, Rbm3, Rbms1, Rbms3, Rbp1, Rbpj, Rbpjl,
Rcn1, Rcn2, Rcn3, Rdh10, Reck, Reep3, Renbp, Rep15, Rerg, Resf1, Rex1bd, Rftn2, Rgmb, Rgs4, Rhpn1, Rigi, Rin1, Rnase1, Rnase10, Rnase4, Rnasel, Rnd3, Rnf13, Rnf157, Rnf213,
Rnf217, Ror1, Rpgrip1l, Rps6ka6, Rrad, Rragc, Rspo2, Rsu1, Rtn4, Rtn4r, Rtp4, Rufy2, Runx1, Runx1t1, Runx2, Rybp, Ryk, S100a11, S100a4, S100a6, Cabp1, S1pr1, S1pr2, Samd12, Samd14,
Samd4, Samd5, Samd9l, Sarm1, Scara3, Scn2a, Sco2, Scpep1, Scrn1, Sdc2, Sdc3, Sdcbp, Sec24d, Selenof, Selenom, Selenon, Selenow, Sema3a, Sema3b, Sema3c, Sema3f, Sema5a, Sema6a, Sema7a, Septin11,
Septin4, Septin7, Septin8, Serpina9, Serpine2, Serpinf1, Serpinh1, Sertad1, Sertad2, Sertad4, Sesn3, Setbp1, Sf3b4, Sfrp2, Sfxn3, Spp1, Sgpp1, Sgsh, Sh3bgrl, Sh3bgrl3, Sh3bp2, Sh3bp5, Sh3pxd2b, Sh3rf3, Shroom4, Sirpa,
Sirt1, Ski, Skp2, Slc12a4, Slc16a2, Slc18a1, Slc1a4, Slc20a1, Slc25a37, Slc29a1, Slc2a1, Slc30a4, Slc35b4, Slc38a1, Slc38a4, Slc38a7, Slc39a6, Slc41a2, Slc44a2, Slc4a2, Slc5a3, Slc5a7, Slc6a17, Slc6a8, Slc6a9,
Slc7a2, Slc8a1, Slc9a9, Slco3a1, Slco4a1, Slit2, Slpi, Smad3, Smad7, Smarca1, Smarce1, Smoc2, Smo, Sms, Snai2, Sntb2, Snx9, Socs1, Socs5, Sod3, Sorbs2, Sorbs3, Sorcs1, Sorcs2, Sox12,
Sox4, Sox9, Sp100, Sparc, Spart, Spata13, Spats2l, Spin4, Spire2, Spon2, Sppl3, Spred1, Spred2, Spry1, Sptan1, Sptbn1, Srgap1, Srgap3, Srpx2, Srsf3, Srsf6, Ssbp2, Ssc5d, Stard9, Stat2,
Stc1, Steap3, Sting1, Stmn1, Stxbp1, Stxbp4, Sumf1, Susd1, Svep1, Svil, Svopl, Swap70, Syne1, Synpo, Sytl2, Tagln, Tagln2, Tanc1, Tax1bp3, Tbc1d2b, Tbcel, Tbx18, Tbxa2r, Tcea3, Tceal1,
Tceal8, Tceal9, Tcf7l2, Tcof1, Tead2, Tek, Tent5a, Tes, Tesmin, Tet1, Tfap2a, Tgfb1i1, Tgfb3, Tgfbi, Tgif1, Tgif2, Thbs1, Thbs2, Thbs3, Thsd7a, Thy1, Tiam2, Tifa, Timp1, Timp2,
Timp3, Tinag, Tinagl1, Tlcd3a, Tle2, Tle6, Tll1, Tln1, Tln2, Tlr2, Tlr3, Tlr6, Tm4sf1, Tm7sf3, Tmcc2, Tmem119, Tmem132a, Tmem156, Tmem158, Tmem164, Tmem181a, Tmem204, Tmem254, Tmem44, Tmem45a,
Tmem64, Tmem74, Tmem98, Tmsb10, Tmsb4x, Tmtc2, Tnc, Tnfaip6, Tnfrsf21, Tnfsf12, Tnmd, Tnnt2, Tnr, Tnrc18, Tnrc6c, Tns3, Tnxb, Tor1aip1, Tpbg, Tpm1, Tpm3, Tpm4, Tpp1, Tram1, Tram1l1,
Tram2, Trerf1, Tril, Trim16, Trim28, Trim35, Trim46, Trim59, Trim62, Trim66, Trim71, Trio, Trnp1, Tro, Trp53, Trpm5, Tsc22d2, Tshz3, Tspan10, Tspan11, Tspan2, Tspan5, Tspan6, Tspyl2, Tspyl4,
Ttc28, Ttll7, Ttyh3, Tuba1a, Tuba1b, Tubb2a, Tubb3, Tubb4a, Tubb6, Tulp4, Tvp23a, Twist1, Twist2, Txndc16, Tyro3, Uap1l1, Ube2l6, Ube2q1, Ubqln2, Ubtd2, Ugcg, Uggt2, Unc5b, Unc5c, Upk3b,
Upp1, Usp11, Usp18, Utp20, Vash1, Vash2, Vasn, Vcam1, Vcan, Vegfc, Vegfd, Vgll3, Vim, Vopp1, Vps18, Vps26a, Vsig10, Vstm2a, Wasf3, Washc5, Wdr81, Wfdc3, Wipf1, Wls, Wnk3,
Wnt5a, Wsb2, Wwc1, Wwp2, Xaf1, Xkr5, Xpnpep2, Xrcc5, Xxylt1, Yy2, Zbtb1, Zbtb47, Zc2hc1a, Zc3h7b, Zc3hav1, Zc3hav1l, Zc4h2, Zcchc3, Zdhhc14, Zdhhc2, Zdhhc8, Zfhx4, Zfp239, Zfp281, Zfp319,
Zfp354c, Zfp37, Zfp41, Zfp518b, Zfp521, Zfp57, Zfp608, Zfp827, Zfp90, Zfpm2, Zmynd8, Zyx, Zzz3

Study: GSE179531
